# LJP005 HCC515 24H-vemurafenib-10

Organism: Homo sapiens
Source: Enrichr library LINCS L1000 Chem Pert
Set type: genes differentially expressed after treatment with a drug or compound
Resource: https://clue.io/

Up-regulated or higher (56):
AARS1, ARHGEF2, ASNS, ATF4, CARS1, CBS, CCPG1, CEBPG, CHAC1, DDIT3, DYNLT3, EIF4EBP1, EPRS1, FOLH1, FRZB, GADD45A, GARS1, GRB10, GUCY1A1, GULP1, HMOX1, HSP90B1, HYOU1, KLHL24, ME1,
N4BP2L2, NUPR1, OGT, PCK2, PDE10A, PHGDH, PSAT1, PYCR1, RAP1GAP, RETREG1, RIOX2, SARS1, SHMT2, SLC38A1, SLC3A2, SLC7A11, SNHG32, STC2, TARS1, THBS4, TPP1, TRIB3, TSC22D3, TXNIP, UFM1,
VAT1, XPOT, YARS1, ZNF419, ZNF544, ZNF91

Down-regulated or lower (105):
PRPF4, LMNB1, SPARC, CCNA2, LOC100505650, TMEM255A, MCM4, CCNF, CPB1, CSRP2, MSH2, EREG, CXCL10, MYBL2, ALB, KIF20A, TUBB4B, CD9, TOP2A, NCAPG2, GABBR2, MEIS1, FGFR3, BUB1, TPX2,
TUBB6, EMP2, GINS2, FZD5, ID2, SKP2, TNC, FABP4, GPRC5A, KIF11, SPAG5, IGFBP3, VRK1, NR2F1, CDC25A, MAD2L1, RRM1, MMP12, GINS1, TUBB3, RRM2, PDGFRA, TUBB2A, ATAD2, RFC5,
S100A8, AURKB, HPGD, IDO1, ARL4C, HELLS, LUM, GAS1, INAVA, VSNL1, DTL, MMP10, TLE1, PRC1, AKAP12, PLAT, H2AX, SGK1, CDK1, LIG1, C3, DLGAP5, MELK, MCM6, ASF1B,
TMEM97, CCL2, APOBEC3B, MCM10, S100A9, ASPM, PRKD3, AREG, FANCI, FABP1, ANP32E, TFRC, ANPEP, S100A7, DBI, PCNA, HBB, MKI67, NCAPD3, ZWINT, GMNN, TAGLN, UBR7, NUSAP1, EMP1,
FEN1, CEACAM6, BIRC5, DNAJC9, MCM3
